Organism: Homo sapiens
Source: Harmonizome dataset LINCS L1000 CMAP Chemical Perturbation Consensus Signatures
Set type: small molecule perturbation
Association: gene-small molecule associations by differential expression of gene following small molecule perturbation
Measurement: gene expression by L1000 assay

Increased expression (250):
CASR, MSRA, SLC6A13, RPIA, RNF208, SERPINB10, KCNQ3, CALB2, GABBR2, FANCC, OLA1, SLC27A2, PGLYRP4, REM1, IHH, MAPKAP1, DNAH6, DAPK2, SYT2, KCNG2, ALPL, HOXA4, PLEKHJ1, APOE, MYH7B,
OBSCN, EDA2R, MS4A3, PRB1, NEUROD6, USF2, RPS6KA4, MAS1, SFTPC, LMNB2, USP39, DPP3, CHD7, KIF5A, GABRD, NUDT3, ID1, FOLR2, HOXB2, GSK3A, RAB38, ACSM5, GPR52, MRPL12, THNSL2,
CTSG, SLC5A2, GUCA1B, IL19, PAK4, DENND6B, TET3, TUBB3, GPR50, ANXA6, ICOSLG, POU5F1B, ZNF219, SIGLEC5, GPR137, RFX2, PGLYRP1, DLEC1, MAIP1, PADI1, ADRB3, OR1D2, ASH1L, SNRNP40, CCNP,
PLPPR3, AZU1, SPTBN1, FRMD1, DNAJA4, ZC3H7B, F2RL2, BCCIP, PPM1G, TMEM59L, SPRY2, CD27, DIPK2B, CTNNA1, SIRT6, HMGA2, SEL1L3, PAQR6, WHR1, CLPTM1, NIPAL2, SLC17A5, ACVR2B, GET1, FAM107A,
RHOH, SFTPD, PRB4, HDAC11, ABR, ELANE, CNTN2, DNASE1L3, RNASE6, TOMM20, UCP3, AGPAT2, GPR3, PIP4K2A, GLI1, HOXA3, WDR18, CD177, PRSS53, RAB11FIP3, RGS6, FCGRT, C1QBP, CBLN1, PTGES2,
RAC3, GRIK5, PRMT1, GFI1, SPRR3, ATP2B3, NPLOC4, LHX3, GH2, RPL11, CAMK2A, SEM1, RAB5C, DEFA4, DNAJC7, TUBA8, SIT1, ANP32E, BPI, EYA3, CAMSAP1, MCC, AQP1, MC1R, SET,
IFNA17, BARX2, SHBG, ARHGDIA, FXYD6, ZNF507, SOX2, TGM5, STOML2, KRT6B, ACTN1, GCLM, GRIN1, YWHAH, CNNM2, HNRNPUL2, DNAH2, THRAP3, BTN2A3P, SLC22A14, FLT3, ARHGEF16, CLDN9, MCM4, LINC00652,
SLC22A6, HHEX, FMO2, FARSA, KCNS1, PPA1, MRPS12, PCDHB12, GH1, CHRM5, CRLF1, CERS2, RAB27A, KIFC1, CNN2, BAG1, RAPGEF1, TADA3, GLRA2, CIT, HOXA5, NACC2, TRH, PSMC3, SLC8A2,
RHOD, LGMN, POMC, PRB3, SLC17A9, SAFB, RENBP, KLC2, CRYBB3, LRRC41, ARHGEF15, TNFRSF10D, AGT, TUBA4B, ZDHHC24, PRMT5, CHRNB2, VPS13D, SLC22A17, FBXL2, FMO4, EPHA1, CEBPE, ATP1A1, RASA3,
SSB, KRT16, AMH, SPATS2L, ENOSF1, C11orf16, PDE6G, EMP3, MPPED1, SPRR1A, MAST1, TAOK2, DRC4, MRPL4, TRPM6, PITPNM1, CDC50A, PLA2G10, SLC2A9, SPP1, RUVBL2, MECR, DBNDD1, PIP4K2B, HOXB3

Decreased expression (255):
MPPED2, GNPTAB, FAM186A, ZNF112, N4BP1, TKTL1, DPEP3, ZNF223, SEC22A, CLGN, ZDHHC8BP, PLA2G12A, CILK1, TRAPPC11, ZNF266, ACP3, ETFDH, MAP9, CDH10, LRRC49, THAP10, ANKRD7, CLEC2D, BRDT, SSPN,
EPPIN, TMEM184C, GALK2, POPDC2, ADAM2, FDFT1, TUT7, ZNF287, PDZRN3, CCDC121, PTPRG, ZNF268, BBS7, HSPBAP1, IRF2, OSR2, RLN1, RHOQ, SOX30, GLT8D1, GAPDHS, ARL15, MKKS, MATCAP2, TMX4,
MYT1, PLSCR2, EYA1, PTGS2, IDH1, RDH11, LONP2, NBL1, PCYOX1L, RABL3, ZNF432, NEK1, SNX16, CORIN, FGF12, LAMB4, SI, BMAL1, ATP2B1, SLC30A4, ZBTB3, C1QTNF3, ATG2B, HTR2C, ABCG1,
ULK2, BTN3A3, TUBAL3, SCAPER, MIA3, B3GALT2, AFP, IDS, CYLC2, PRPS1L1, IL13RA2, ZNF234, RAB5B, PGK2, ARL4A, ETAA1, ING2, TTBK2, C17orf75, CTSF, TMOD2, TOM1L1, PRM1, RYR2, SEMA3E,
USP3, NPY2R, ZNF177, ZNF419, PPM1B, SNX29P2, DNAJC28, SGMS1, CBLB, SGCG, NFATC2IP, CEMIP, GGPS1, BCL3, RWDD2A, GRIA3, AP4E1, MANSC1, KLF3-AS1, CTH, PI4K2A, TRPS1, IL11RA, LDHAL6B, KLHL20,
OPRM1, KCNAB1, RPGRIP1L, SLC25A31, HCFC2, LGR4, IL15, PHF20, LRP2BP, RLN2, DEGS1, CT62, SEMA3A, SERINC5, ST6GALNAC5, TMEM50A, CCPG1, KLK2, TRAPPC8, VPS50, PHTF2, CLCC1, LDB3, TRAPPC13, SKIC3,
NLRP1, PANK2, TMEM165, THAP9, FZD3, RASAL2, CREB5, PMCH, DGKA, CDADC1, ADGRG2, H2AC6, PCSK1, TAF13, MAP3K3, KLK3, SGCD, PDE10A, SPAG1, SLC35A5, POF1B, PLEKHF1, RUFY2, WWP1, ABCC10,
RGS7, NOTCH2NLA, IFI16, PHF14, AFDN-DT, ZNF613, HOXC6, SRD5A3, INTS7, ACADSB, DMP1, SPATA7, HUS1, SOAT1, KDM4D, HOXD3, ZNF480, YPEL1, SMIM14, TMEM127, CCDC186, USP53, ZKSCAN5, MNS1, FAM169A,
PRKD1, SMIM7, SSBP2, RFPL1, KCND2, RPS27, ZNF674, HCN4, VSIG10, REG3A, PAGE4, TOP2B, AQP9, FAM3C, SEMA3D, IRF1, SERPINE2, SLC35E3, PDZRN4, SNAP23, MED7, GPC5, TUSC3, CNTN1, NGLY1,
TRPC4, CRNKL1, CA10, EOLA2, RECK, SLC4A8, STC1, KIN, COG5, NACA4P, DTWD1, ATXN3, ACSL6, LPAR1, PTGER2, TBC1D8, PPIE, PLAAT1, SPAG16, PIAS1, TVP23B, CCN6, TENM1, PCSK5, TTC12,
PMCHL1, ALG13, PTPRR, ZNF214, CCN5

Gene list: BRD-K50068274
